Organism: Homo sapiens
Source: Enrichr library LINCS L1000 Chem Pert
Set type: genes differentially expressed after treatment with a drug or compound
Resource: https://clue.io/

Up-regulated or higher (70):
AQP1, CHD8, AMDHD2, PLCE1, CREB1, GYPA, GLO1, NABP1, ATP2C1, CIAO3, REG1CP, HNF4G, CASP10, FAIM, HOMER2, BCLAF1, CAPN10, GPR107, ARHGAP33, CALU, CREM, DUSP5, FGF5, CACNG4, LAP3,
ARL6IP1, BATF, DHRS7, UBQLN2, ABCA5, BAP1, UTP14A, FOXC2, ATP11A, GGA2, APOE, DHPS, HEMK1, DSG2, SH3BP5, ATP2B3, ADAMTS7, PPP2R5B, EDEM3, CEP76, AKR1B1, HNRNPAB, GLP2R, AK2, AP2S1,
CD44, DGCR11, DICER1, EN1, JPT2, HOXA1, FMO2, CPD, ARID5B, ITGB5, CCL25, NRCAM, NOTCH1, EPHA3, TMCO1, CACNG5, ARHGAP28, ARHGAP35, HYMAI, SYK

Down-regulated or lower (34):
- AFF1 (ALF transcription elongation factor 1)
- AJAP1 (adherens junctions associated protein 1)
- APOA1 (apolipoprotein A1)
- ASB1 (ankyrin repeat and SOCS box containing 1)
- ASB8 (ankyrin repeat and SOCS box containing 8)
- AVEN (apoptosis and caspase activation inhibitor)
- BABAM2 (BRISC and BRCA1 A complex member 2)
- BEX4 (brain expressed X-linked 4)
- CAPN1 (calpain 1)
- CD55 (CD55 molecule (Cromer blood group))
- CNTLN (centlein)
- CRISP3 (cysteine rich secretory protein 3)
- CRY2 (cryptochrome circadian regulator 2)
- DAXX (death domain associated protein)
- DENR (density regulated re-initiation and release factor)
- EGFR (epidermal growth factor receptor)
- ERG28 (ergosterol biosynthesis 28 homolog)
- FGFR3 (fibroblast growth factor receptor 3)
- GTPBP4 (GTP binding protein 4)
- KDR (kinase insert domain receptor)
- KRT5 (keratin 5)
- LSR (lipolysis stimulated lipoprotein receptor)
- NOC2L (NOC2 like nucleolar associated transcriptional repressor)
- OR10J1 (olfactory receptor family 10 subfamily J member 1)
- OXCT1 (3-oxoacid CoA-transferase 1)
- PDE4DIP (phosphodiesterase 4D interacting protein)
- RPAP1 (RNA polymerase II associated protein 1)
- SATB1 (SATB homeobox 1)
- STAT5B (signal transducer and activator of transcription 5B)
- SYNRG (synergin gamma)
- TFDP1 (transcription factor Dp-1)
- TGFB3 (transforming growth factor beta 3)
- TP53BP1 (tumor protein p53 binding protein 1)
- ZKSCAN4 (zinc finger with KRAB and SCAN domains 4)

Set: CPC006 HCC515 6H-BRD-K28907958-11.1
